# CPC006 AGS 6H-mk-2206-10.0

Organism: Homo sapiens
Source: Enrichr library LINCS L1000 Chem Pert
Set type: genes differentially expressed after treatment with a drug or compound
Resource: https://clue.io/

Up-regulated or higher (96):
- ZNF821 (zinc finger protein 821)
- MTERF3 (mitochondrial transcription termination factor 3)
- TRAPPC3 (trafficking protein particle complex subunit 3)
- CDC14B (cell division cycle 14B)
- SYNE2 (spectrin repeat containing nuclear envelope protein 2)
- YBX3 (Y-box binding protein 3)
- TAFAZZIN (tafazzin, phospholipid-lysophospholipid transacylase)
- APLNR (apelin receptor)
- ATP6V0E1 (ATPase H+ transporting V0 subunit e1)
- ZNF407 (zinc finger protein 407)
- ELK1 (ETS transcription factor ELK1)
- EPB41L1 (erythrocyte membrane protein band 4.1 like 1)
- EIF5A (eukaryotic translation initiation factor 5A)
- AGK (acylglycerol kinase)
- ACTB (actin beta)
- GRM4 (glutamate metabotropic receptor 4)
- ADD3 (adducin 3)
- NPAS1 (neuronal PAS domain protein 1)
- RETSAT (retinol saturase)
- KRIT1 (KRIT1 ankyrin repeat containing)
- ADAM28 (ADAM metallopeptidase domain 28)
- RAB27A (RAB27A, member RAS oncogene family)
- ARHGAP33 (Rho GTPase activating protein 33)
- PKP3 (plakophilin 3)
- DCTN5 (dynactin subunit 5)
- COL4A3 (collagen type IV alpha 3 chain)
- ABI2 (abl interactor 2)
- CCNB1 (cyclin B1)
- LSM14A (LSM14A mRNA processing body assembly factor)
- GRIK1 (glutamate ionotropic receptor kainate type subunit 1)
- CCNL2 (cyclin L2)
- ATF5 (activating transcription factor 5)
- GTF2H3 (general transcription factor IIH subunit 3)
- DECR2 (2,4-dienoyl-CoA reductase 2)
- RELB (RELB proto-oncogene, NF-kB subunit)
- GNB5 (G protein subunit beta 5)
- ARHGAP28 (Rho GTPase activating protein 28)
- CHRDL1 (chordin like 1)
- CA14 (carbonic anhydrase 14)
- GET3 (guided entry of tail-anchored proteins factor 3, ATPase)
- CRADD (CARD and death domain containing adaptor protein)
- CAPN10 (calpain 10)
- GPER1 (G protein-coupled estrogen receptor 1)
- EIF4B (eukaryotic translation initiation factor 4B)
- ADCY9 (adenylate cyclase 9)
- AAK1 (AP2 associated kinase 1)
- NAXD (NAD(P)HX dehydratase)
- DNTTIP2 (deoxynucleotidyltransferase terminal interacting protein 2)
- DEXI (Dexi homolog)
- HBB (hemoglobin subunit beta)
- PRKAR1A (protein kinase cAMP-dependent type I regulatory subunit alpha)
- ATP2C1 (ATPase secretory pathway Ca2+ transporting 1)
- AK2 (adenylate kinase 2)
- PRY (PTPN13 like Y-linked)
- DPT (dermatopontin)
- CSN1S1 (casein alpha s1)
- ATP6V1C1 (ATPase H+ transporting V1 subunit C1)
- RARB (retinoic acid receptor beta)
- NOTCH1 (notch receptor 1)
- VWA7 (von Willebrand factor A domain containing 7)
- ATP9A (ATPase phospholipid transporting 9A)
- ENTREP3 (endosomal transmembrane epsin interactor 3)
- CHRNG (cholinergic receptor nicotinic gamma subunit)
- CA4 (carbonic anhydrase 4)
- ATP6V0C (ATPase H+ transporting V0 subunit c)
- AIPL1 (AIP like 1 HSP90 co-chaperone)
- DNAH3 (dynein axonemal heavy chain 3)
- PTBP2 (polypyrimidine tract binding protein 2)
- CA12 (carbonic anhydrase 12)
- HTR3A (5-hydroxytryptamine receptor 3A)
- CEP72 (centrosomal protein 72)
- FAM53B (family with sequence similarity 53 member B)
- WASHC3 (WASH complex subunit 3)
- PTPRD (protein tyrosine phosphatase receptor type D)
- CLEC4A (C-type lectin domain family 4 member A)
- WIPI1 (WD repeat domain, phosphoinositide interacting 1)
- ALDH6A1 (aldehyde dehydrogenase 6 family member A1)
- OXA1L (OXA1L mitochondrial inner membrane insertase)
- C6orf62 (chromosome 6 open reading frame 62)
- ALDH1L1 (aldehyde dehydrogenase 1 family member L1)
- GABRP (gamma-aminobutyric acid type A receptor subunit pi)
- COQ8A (coenzyme Q8A)
- MYC (MYC proto-oncogene, bHLH transcription factor)
- STX1A (syntaxin 1A)
- ARHGAP32 (Rho GTPase activating protein 32)
- KHDRBS3 (KH RNA binding domain containing, signal transduction associated 3)
- ILK (integrin linked kinase)
- RTN3 (reticulon 3)
- UTP14A (UTP14A small subunit processome component)
- ACKR4 (atypical chemokine receptor 4)
- KAT7 (lysine acetyltransferase 7)
- BIRC2 (baculoviral IAP repeat containing 2)
- HDAC6 (histone deacetylase 6)
- TAX1BP1 (Tax1 binding protein 1)
- CLPX (caseinolytic mitochondrial matrix peptidase chaperone subunit X)
- ALDH3A2 (aldehyde dehydrogenase 3 family member A2)

Down-regulated or lower (49):
ACKR1, AGFG2, ANKEF1, ASF1A, BBIP1, BCAT1, BDH2, CACNA1I, CASKIN2, CCNF, CD4, CDC40, CDV3, CEP97, COPS7B, COPS8, DICER1, DPP6, DYNC1I1, DYRK1B, EDA2R, ERBB2, FASLG, FKBP4, GAD1,
GNAI2, GRAMD4, HGF, HPRT1, IL13RA1, LHCGR, LPGAT1, MAGOHB, MPP3, NCK2, NOP14-AS1, PKLR, RAB11FIP2, REEP4, RGS5, SH3BP5, STAMBP, TARBP1, TIMM9, TMEM242, WNT7A, WSB1, WSB2, YRDC
